Silenced gene: GADD45B
Species: Homo sapiens
Database: CM4AI KOLF21J CRISPRi Gene Perturbation Atlas, Harmonizome

Up-regulated genes (214):
COASY, SPNS3, WNT9B, GFOD2, LRRD1, NAPSA, NPFF, NDRG1, ECEL1, TCERG1L, NOTO, GLRA3, PNMA6F, GYS2, F8, DAAM1, C5orf46, APOA1, CALML6, CD96, HNRNPUL2, ETV7, UNC93A, CPAMD8, FAM131C,
POTEI, ADRA2B, MFSD6, KLHL6, CIMAP2, ICAM2, MUC5B, OLFM2, CRLS1, CBX8, OR2A1, LCP2, ACTL6B, ABCA4, RAPSN, CDHR5, NUTM2B, NR1H4, AP1M2, CDSN, RBPJL, ANGPTL5, SHOX2, CERKL, GGTA1,
TM4SF1, GJA9, GRIN1, AHSG, YIPF7, TSSK4, FCER1A, ARL5C, GJC1, CLDN34, MORC1, ZNF282, GPR20, ASGR2, ABCA7, CHD9NB, SSTR5, MAGEB17, ITIH2, KRT222, MAGED4, WRN, LRCOL1, CEACAM16, FGF7,
CDIP1, H2AX, PRIM2, THRSP, GNAT2, ITGB7, TSPAN6, ACTL10, ZCCHC12, CD274, LIX1, PLIN1, SPATA9, GSDMA, HOXB13, KCNV1, SLC6A12, RAB27B, DMRT2, TSHZ3, ACTRT1, MGARP, SERPINE1, APOL6, SUPT16H,
SPDYE11, TSPAN1, GAL3ST2, CAMKV, NEUROG3, ARNT, MEF2A, PCDHB7, HMGB4, SLC6A18, CYP51A1, ABRA, KIAA0319L, CSNK2A2IP, SPAG8, FAM177B, CCL17, PIWIL1, CHRD, LAMP5, RANBP10, STRA8, LYPD6B, WBP2NL, PSG8,
CCL15, IGFBP4, SLK, ABCA8, GH2, IL5, CLIP4, DNAJC27, POTEF, PSMA8, ATP2B3, FAM20C, OSTN, AQP9, ETV3L, IDI2, ZNF831, PRB2, PTGFR, TAS2R5, NMUR2, IRX4, CHRND, KLRC1, IL36R,
AANAT, SLITRK1, RSAD2, ENTPD3, GPAT2, GLOD5, GPRC6A, SLC28A3, LHX2, SHISA6, RESF1, KCNK15, C3orf22, SLC23A1, PDC, TSPAN13, SPRN, CYP26A1, HRH4, WFDC13, SLC39A12, NUTM2F, MAGEA2B, GCNT3, NLRP9,
RNF103, P2RX3, LEP, UFSP1, SOX9, RNF24, MOBP, GPR6, SACK1C, SLC24A4, UNC45B, WNT8B, TUSC1, WFDC11, CBLIF, NLRP14, RNASE9, BRK1, HSPB9, WNT16, F2RL2, SPACA5, VSTM1, P2RX7, IL16,
INTU, THBD, PGR, NPHS2, TNFRSF9, CCDC152, ASPA, HORMAD2, TEX53, GPBAR1, IHO1, SLC22A14, SOSTDC1, GPANK1
